Organism: Homo sapiens
Source: Harmonizome dataset CMAP Signatures of Differentially Expressed Genes for Small Molecules
Set type: small molecule perturbation
Association: gene-small molecule associations by differential expression of gene following small molecule perturbation
Measurement: gene expression by microarray

Increased expression (99):
AASDHPPT, ABCC4, ABHD3, ACYP1, ADAM9, ADK, AIRIM, AREG, ASPH, ATM, ATP2B1, BAHCC1, BCL2L11, BLTP3B, BLZF1, C17orf75, CBR4, CD302, CDK8, CEP72, CRY1, DOCK9, EGR1, EGR3, EHHADH,
EIF4E, ELK3, ENTPD5, F2RL1, FAIM, GAN, GCA, GINS3, GIT2, GLRX, GTF2F2, HABP4, HAUS6, HSD17B11, IDH3G, IL1RAP, IRF2, ITGA6, ITGB5, ITPR2, JMJD1C, JUN, KLF5, KLHL2, KRIT1,
LAMP1, LOC730101, MAFF, MAP3K8, MAP4K3, ME1, MED7, MEX3C, MORC3, MTM1, MTMR6, NCKAP1, NNT, NOAZFP, NPY1R, NUP62CL, PFKFB3, PHLDA1, PIGH, PIM1, PNISR, PPM1B, PPP4R3B, PTK6, PTPRE,
RB1CC1, RNF14, RPL26, RXYLT1, SBNO1, SLC30A5, SLC4A7, SOCS6, SOD2, SRSF10, SSX2IP, TAX1BP1, TGIF1, THBD, TMED7, TMEFF1, TRMT11, TSFM, UFL1, WAPL, WWTR1, YEATS4, ZFX, ZNF816

Decreased expression (100):
ABHD17A, ACVR2B, ALDH18A1, ALG3, APEH, ARL2, AURKB, CAPN15, CAPNS1, CCNL2, CDC37, CDT1, CHPF, CLIC3, CLN3, COLGALT1, CRIP2, CYC1, DBNDD1, DDA1, DHRS11, DHX38, DPM2, EDC3, EIF2S3,
EPHX1, ERI3, GET3, GNB2, GPI, GPR19, GPS2, GPX3, GPX4, GRINA, GUSBP3, H1-10, HDAC5, ILK, KDELR1, KIAA0319L, KRI1, L2HGDH, LGALS3BP, MAD1L1, MC1R, MGAT4B, MLF2, MPDU1, NBEAL2,
NUCB1, NUDT1, OGDH, P2RX4, PGD, PIN1, PIP5K1C, PLD3, PLK1, PLP2, PLPP2, PODXL2, PPP1CA, PPP6R1, PRKCD, PRMT1, PRMT5, PRRG4, PSENEN, PSMC3, PSMD3, RABGGTA, RASSF1, RHOC, RHOG,
RPP25, SCAMP2, SH3BGRL3, SH3GLB2, SIPA1, SLC1A5, SLC25A1, SLC25A28, SMG9, SNX17, SUZ12P1, TBC1D17, TECR, TLE5, TLN1, TM7SF2, TNFRSF12A, TRPM4, UBE2M, UBE2S, UROS, USP21, XAB2, ZMAT5, ZNF282

Gene set: PF-00562151-00-6912
